# venetoclax_NCI-H1792

Organism: Homo sapiens
Source: Harmonizome dataset Tahoe Therapeutics Tahoe 100M Perturbation Atlas
Set type: drug perturbation
Association: gene-drug perturbation associations by differential expression of gene following drug perturbation
Measurement: gene expression by RNA-seq

venetoclax perturbation in NCI-H1792 cell line (Tahoe Therapeutics)

Increased expression (100):
- HIVEP2 (HIVEP zinc finger 2)
- SOD2 (superoxide dismutase 2)
- SMAD3 (SMAD family member 3)
- FNDC3B (fibronectin type III domain containing 3B)
- PRELID2 (PRELI domain containing 2)
- RBMS3 (RNA binding motif single stranded interacting protein 3)
- GBE1 (1,4-alpha-glucan branching enzyme 1)
- NAV2 (neuron navigator 2)
- ZNF638 (zinc finger protein 638)
- MAGI2 (membrane associated guanylate kinase, WW and PDZ domain containing 2)
- PLOD2 (procollagen-lysine,2-oxoglutarate 5-dioxygenase 2)
- INTS6 (integrator complex subunit 6)
- ZSWIM6 (zinc finger SWIM-type containing 6)
- ABTB2 (ankyrin repeat and BTB domain containing 2)
- HDAC9 (histone deacetylase 9)
- RAD51B (RAD51 paralog B)
- EFNA5 (ephrin A5)
- KYNU (kynureninase)
- SIPA1L1 (signal induced proliferation associated 1 like 1)
- CCSER1 (coiled-coil serine rich protein 1)
- DST (dystonin)
- ASPH (aspartate beta-hydroxylase)
- TRIO (trio Rho guanine nucleotide exchange factor)
- NHS (NHS actin remodeling regulator)
- SLIT2 (slit guidance ligand 2)
- GLS2 (glutaminase 2)
- IFI44L (interferon induced protein 44 like)
- ANKRD28 (ankyrin repeat domain 28)
- MAML2 (mastermind like transcriptional coactivator 2)
- ASCC3 (activating signal cointegrator 1 complex subunit 3)
- EDIL3 (EGF like and discoidin domains 3)
- ALCAM (activated leukocyte cell adhesion molecule)
- FAM13A (family with sequence similarity 13 member A)
- ANO6 (anoctamin 6)
- GRIK5 (glutamate ionotropic receptor kainate type subunit 5)
- EGFR (epidermal growth factor receptor)
- IFIT2 (interferon induced protein with tetratricopeptide repeats 2)
- LRRC49 (leucine rich repeat containing 49)
- RUNX1 (RUNX family transcription factor 1)
- PTPRB (protein tyrosine phosphatase receptor type B)
- BIRC3 (baculoviral IAP repeat containing 3)
- CRIM1 (cysteine rich transmembrane BMP regulator 1)
- FHIP1A (FHF complex subunit HOOK interacting protein 1A)
- ITPR2 (inositol 1,4,5-trisphosphate receptor type 2)
- UTRN (utrophin)
- NFATC2 (nuclear factor of activated T cells 2)
- LRMDA (leucine rich melanocyte differentiation associated)
- ANKRD36 (ankyrin repeat domain 36)
- IMMP2L (inner mitochondrial membrane peptidase subunit 2)
- ATXN1 (ataxin 1)
- NEBL (nebulette)
- TMTC2 (transmembrane O-mannosyltransferase targeting cadherins 2)
- WWOX (WW domain containing oxidoreductase)
- CADPS2 (calcium dependent secretion activator 2)
- PHF3 (PHD finger protein 3)
- INPP4B (inositol polyphosphate-4-phosphatase type II B)
- RARB (retinoic acid receptor beta)
- FNIP1 (folliculin interacting protein 1)
- TAF4B (TATA-box binding protein associated factor 4b)
- MBNL1 (muscleblind like splicing regulator 1)
- PTPRK (protein tyrosine phosphatase receptor type K)
- LRP1B (LDL receptor related protein 1B)
- LGALS12 (galectin 12)
- PARP14 (poly(ADP-ribose) polymerase family member 14)
- ARHGAP32 (Rho GTPase activating protein 32)
- FER (FER tyrosine kinase)
- MIPOL1 (mirror-image polydactyly 1)
- KCTD16 (potassium channel tetramerization domain containing 16)
- EEF1A1 (eukaryotic translation elongation factor 1 alpha 1)
- SKAP2 (src kinase associated phosphoprotein 2)
- KSR1 (kinase suppressor of ras 1)
- HNRNPC (heterogeneous nuclear ribonucleoprotein C)
- METTL15 (methyltransferase 15, mitochondrial 12S rRNA N4-cytidine)
- PARD3B (par-3 family cell polarity regulator beta)
- ARIH1 (ariadne RBR E3 ubiquitin protein ligase 1)
- SAMD4A (sterile alpha motif domain containing 4A)
- FBXL13 (F-box and leucine rich repeat protein 13)
- IRAK2 (interleukin 1 receptor associated kinase 2)
- GPHN (gephyrin)
- AADAC (arylacetamide deacetylase)
- EXOC4 (exocyst complex component 4)
- LIMCH1 (LIM and calponin homology domains 1)
- CACNA2D3 (calcium voltage-gated channel auxiliary subunit alpha2delta 3)
- GPR176 (G protein-coupled receptor 176)
- EXT1 (exostosin glycosyltransferase 1)
- FBXL17 (F-box and leucine rich repeat protein 17)
- EIF2AK2 (eukaryotic translation initiation factor 2 alpha kinase 2)
- TAS2R14 (taste 2 receptor member 14)
- MYOF (myoferlin)
- EZH2 (enhancer of zeste 2 polycomb repressive complex 2 subunit)
- BNIP3L (BCL2 interacting protein 3 like)
- PPFIBP1 (PPFIB scaffold protein 1)
- ABL2 (ABL proto-oncogene 2, non-receptor tyrosine kinase)
- PCDH7 (protocadherin 7)
- SYNE2 (spectrin repeat containing nuclear envelope protein 2)
- RAB8B (RAB8B, member RAS oncogene family)
- FHIT (fragile histidine triad diadenosine triphosphatase)
- BBS9 (Bardet-Biedl syndrome 9)
- SUMF1 (sulfatase modifying factor 1)
- TBC1D5 (TBC1 domain family member 5)

Decreased expression (100):
GAPDH, TMSB10, VIM, FTL, FN1, PTMA, CD55, STC1, TFPI2, NAMPT, PTPN12, TIMP1, S100A6, ARHGAP5, AKAP12, RPLP1, LOX, RPL35A, APBB2, PITPNC1, CD44, RPS19, GLCCI1, TPT1, TM4SF1,
EIF1, P4HB, RPS21, NRP1, RPS8, HSPA5, MT2A, SCD, SERPINE2, WSB1, RPL37A, ABCA1, RPLP2, ITPR1, IGFBP3, CLMP, B2M, ZMYND8, IER3, RPL34, OSMR, RPS6, LRRFIP1, RABGEF1, AKAP13,
RPL23, NDRG1, RPS12, SERPINE1, UBC, BASP1, NPC1, RPS29, ITGA2, RASSF8, ANTXR2, RPL31, HIF1A, CYP1B1, SNX9, TMSB4X, MTSS1, RPS24, SPRED2, RPL36, RAP1B, RAB27B, RPS13, SEMA3A, EGR1,
AHNAK, HLA-B, RPS3, MARCKS, ZFP36L1, ENO2, MAP4K4, IQGAP1, HMGA1, GNAS, CDH13, ZEB2, SRGAP1, NUMB, HMGA2, RPL12, RPS25, PRRC2C, RPL32, RAB1A, CALR, LMAN1, RPS11, RPL9, ACTG1
